CPC006 THP1 6H-bx-795-10.0
Homo sapiens, Enrichr library LINCS L1000 Chem Pert

Set type: genes differentially expressed after treatment with a drug or compound
Resource: https://clue.io/

Up-regulated or higher (84):
NFATC3, NALF2, ART1, CAT, TRIM13, NPHS1, CASP1, CDHR1, GJD2, HUNK, BAHCC1, KANSL2, KIF22, CYP2E1, ITGB8, DKFZP434A062, MYO10, CDC14B, ITM2B, KIF18B, FN1, NUPR1, CTNNAL1, AAK1, KIAA0319,
LOC220594, ARHGAP26, ERLIN1, ATXN10, CDK13, APOOL, FBXO9, ATP6V0C, EMC7, EPHA3, DTL, CDH3, ZNF148, FGF14, C5, ANGPTL2, ZSWIM1, SYK, CMAS, CRY2, PPP3R1, NTRK2, GLUL, HNRNPH3, HEY1,
RAB11FIP2, ANKRA2, TERF2IP, FOXC2, TRPM3, ZNF821, RBM6, CARMIL1, E2F3, ZSCAN5A, EBLN2, CRTC3, ADH5, AMACR, STX1A, ZNF79, ATXN2L, DCAF8, DNTTIP2, RAD51C, NUSAP1, ATF1, TCL6, CORO1A, BHLHE40,
CLDN7, APOE, NRG1, DKK3, PTP4A1, OR2B2, EIF4B, NPHS2, SEC63

Down-regulated or lower (81):
ABCB6, ABHD2, ACOT7, ADCK2, AFM, AKAP13, AKR1C1, AKR1C3, AKT3, AOX1, APRT, ARL6IP4, ASB4, ASIC2, ASPN, ATG3, AVP, BAD, BLOC1S1, BMP8B, BTBD7, CACNG2, CAMK2B, CASP2, CASP6,
CD4, CD40, CDC14B, CDC42EP1, CDK1, CHGA, CLTB, CNOT4, COA1, CRB1, DDX3X, DDX60, DKC1, DOCK9, DPF2, ERLIN2, GNB1L, GPR137, GRM1, GYG2, HESX1, IFNA2, IFT81, IGF2BP2, IL21R,
ITPR3, IVD, JPT2, LARP1, LHCGR, MACF1, MAPKAPK2, MMP2, MOG, NCK2, NR4A3, NRTN, OCM2, P2RY13, PRKCI, RAP1GAP, RASGRF1, SLC5A6, SMARCC1, SMNDC1, TBC1D16, TM4SF1, TNFRSF11B, WDR83OS, XPNPEP3,
ZNF783, ZNF787, ZNF79, ZNHIT2, ZNHIT3, ZNHIT6
